Organism: Homo sapiens
Source: Harmonizome dataset LINCS L1000 CMAP Chemical Perturbation Consensus Signatures
Set type: small molecule perturbation
Association: gene-small molecule associations by differential expression of gene following small molecule perturbation
Measurement: gene expression by L1000 assay

Increased expression (2):
SLC15A3, HMOX1

Gene set: TNP-470
